Organism: Homo sapiens
Source: Enrichr library LINCS L1000 Chem Pert Consensus Sigs
Set type: genes differentially expressed after treatment with a drug or compound
Resource: https://maayanlab.cloud/sigcom-lincs/#/Download

Up-regulated or higher (248):
ABCC3, ACKR1, ACOX2, ACSL3, ACTA2, ACTG2, ACYP1, ADGRG2, ADGRL4, ADH1B, ADIPOQ, AKAP12, AKR1B10, AKR1C2, ALDH1A3, ALDH3A1, ANG, AOC3, AOX1, APOA2, APOD, AQP3, ARHGAP12, ASAP1, ASPH,
ATAD2, ATXN7, AZGP1, BAZ1A, BCHE, BPHL, C1QA, C1R, C1S, C3, C7, CADPS2, CASP2, CAST, CAV1, CAV2, CBR3, CCL19, CCL20, CD163, CD3D, CD93, CD99, CDH5, CEACAM1,
CEACAM5, CEACAM6, CFD, CFH, CHRDL1, CLGN, CNN1, CNOT6, COL15A1, CP, CPE, CRK, CRNN, CXCL12, CXCL13, CXCL9, CYB5A, CYP51A1, DBI, DES, DHCR24, DHCR7, DHRS3, EBP, ECT2,
EFNA1, EIF5A, ELOVL5, EMP2, F5, FABP4, FADS1, FADS2, FDPS, FERMT2, FGF13, FGL2, FN1, FOXA1, FXYD3, GABRE, GALNT12, GBP1, GCH1, GEM, GIMAP4, GNG11, GPC3, GPD1L, GPNMB,
GPRC5A, GPX2, GPX3, GZMK, HAT1, HBB, HLA-DPA1, HMGCS1, HNMT, HSD17B7, IDH1, IDI1, IGF2BP3, IGFBP2, IGFBP5, IKBKE, IL1R1, IL1RAP, INHBB, INSIG1, ITGAV, JAK1, KCND3, KCTD3, KHDRBS3,
KLK11, KRT13, KRT15, KRT23, LAMA4, LDLR, LGMN, LHFPL6, LMOD1, LPAR6, LPCAT1, LPIN1, LPP, LSM8, LSS, LYZ, MARCKS, MB, MBD2, MEIS2, MEOX1, MFAP4, MFSD1, MGP, MPHOSPH8,
MREG, MRPL57, MRPS16, MSMB, MSMO1, MTUS1, MUC5B, MYH11, NACC2, NFIB, NKG7, NPDC1, NPY1R, NQO1, NR0B1, NR2F1, NR2F2, NRN1, NSDHL, NT5E, PALMD, PANK3, PCGF2, PDLIM3, PDLIM5,
PDZRN3, PFKFB3, PIP, PIR, PITPNC1, PLA2G2A, PLAAT4, PLN, PLOD2, POU4F1, PPP1R3C, PPP2R5E, PSAP, PSCA, PSPC1, PTGER3, PYGB, RAMP3, RAP2A, RARRES1, REEP1, RET, RGL1, RHCG, RIN2,
ROBO1, S100P, SAMD4A, SAP30, SCD, SGCE, SGPL1, SH3BGRL, SLC24A3, SLC26A2, SMAD1, SMARCA1, SORBS1, SPARCL1, SPOCK1, SPRED2, SQLE, SRD5A1, SRPX, ST6GAL1, STC1, SYBU, SYNM, TBC1D31, TBC1D8,
TBC1D9, TCIM, TFAP2C, TFF1, TFF3, TFPI, TGFBI, TGM3, TIE1, TIMP4, TLE2, TMC5, TMPRSS4, TOX3, TRIM14, TUBB2A, TXNL4B, VPS28, VWF, WWP1, ZBTB16, ZMYM2, ZNF185

Down-regulated or lower (245):
AAMDC, ACOT9, ACSM3, ADA2, ADD2, ADGRL2, ADK, AHCYL2, AK1, ALG8, ALOX5AP, ALPK3, ANKRD11, ANOS1, ANXA3, ANXA4, APLP1, AQP4, AREG, ARG1, ARHGAP44, ARMCX2, ASL, ASNS, ASS1,
ATP8A1, BBOX1, BHLHE41, BMP2, BTBD3, BTG2, BTG3, CA12, CA2, CADM1, CAPN3, CBS, CCDC88A, CDH11, CELF2, CEP57, CGA, CHAC1, CHI3L1, CHRNA1, CKB, CLEC2B, CLNS1A, COL6A1, COL9A2,
CPB1, CTH, CTSV, CTSZ, CXCL14, CYB5R2, CYTIP, DACT1, DAPK1, DCUN1D4, DDAH1, DDOST, DIRAS3, DNALI1, DSC1, DSP, DUSP2, DUSP8, ECI2, EFHD1, EIF1AY, EIF3F, ELL2, ENC1, ENG,
ERBB4, EREG, FAF1, FAM3C, FBN2, FEZ1, FGFR3, FOLR1, FUT8, GAB2, GADD45A, GAL, GAS6, GATM, GFAP, GNAI1, GNAS, GOLGA8H, GOLIM4, GPC4, GPM6B, GPN1, GPR37, GRAMD2B, HAPLN1,
HBD, HDGFL3, HK1, HMBOX1, HPCAL1, HSPA1A, HSPA6, HTATIP2, ID1, IFITM1, IFITM2, IFITM3, IL32, INHBA, IRF4, ITFG1, JCHAIN, KCNJ2, KDM5D, KLK5, KRT1, KRT14, KRT17, KRT18, KRT2,
KRT34, KRT5, LAMC2, LAMP5, LANCL2, LDOC1, LGALS1, LRRC17, LRRC8D, LRRN3, LUZP1, MAG, MAMLD1, MAOB, MAP7, MAST3, MBP, MCTP2, MDFIC, MET, MICAL2, MICALL1, MLF1, MS4A12, MSN,
MT1E, MT1F, MT1G, MT1H, MT1HL1, MYRF, NAPG, NARS2, NCDN, NEK3, NEO1, NES, NETO2, NRGN, NSF, NUDT11, ODC1, OXA1L, P3H2, P4HTM, PAAF1, PABPC4, PAIP2B, PAK1, PAQR6,
PENK, PFN2, PGGHG, PHACTR1, PIP5K1B, PLAAT3, PLCD1, PLIN2, PNMA8A, PPARD, PPBP, PRR16, PSAT1, PTN, RAB40B, RAB6A, RBM34, RBP1, RCAN1, RCN2, RIPOR2, RNASE1, RPS6KA2, RRP8, RSL24D1,
S100A2, S100A7, S100A8, SCG5, SEL1L3, SERPINH1, SERPINI1, SESN1, SF3A2, SFN, SH3BGRL3, SIK1, SIRT3, SLC15A2, SLC25A14, SLC7A5, SLPI, SMAD7, SMPD1, SOSTDC1, SPATA20, SRGN, SST, STX18, SUMO3,
TAX1BP3, TBCB, THY1, TLE1, TLE4, TLK2, TMEM45A, TNNT1, TOB1, TRIB1, TRIP6, TWIST1, TXNDC9, UROD, USP25, WDTC1, XYLT1, ZIC1, ZNF22, ZNF329

Gene list: VU-0413238-1
